Organism: Homo sapiens
Source: Enrichr library Table Mining of CRISPR Studies
Set type: hits from tables of published CRISPR screens

Genes (29):
- PKP3 (plakophilin 3)
- CMIP (c-Maf inducing protein)
- RIPK4 (receptor interacting serine/threonine kinase 4)
- BICD2 (BICD cargo adaptor 2)
- FAT2 (FAT atypical cadherin 2)
- LYPD3 (LY6/PLAUR domain containing 3)
- BARX2 (BARX homeobox 2)
- DSP (desmoplakin)
- NECTIN1 (nectin cell adhesion molecule 1)
- SACK1A (scaffolding CK1 anchoring protein A)
- ZNF750 (zinc finger protein 750)
- GJB5 (gap junction protein beta 5)
- DSC3 (desmocollin 3)
- FRMD8 (FERM domain containing 8)
- SFN (stratifin)
- KRT6A (keratin 6A)
- DUSP7 (dual specificity phosphatase 7)
- GJB3 (gap junction protein beta 3)
- KRT5 (keratin 5)
- TP63 (tumor protein p63)
- HES2 (hes family bHLH transcription factor 2)
- TTC22 (tetratricopeptide repeat domain 22)
- KCTD1 (potassium channel tetramerization domain containing 1)
- PERP (p53 apoptosis effector related to PMP22)
- PKP1 (plakophilin 1)
- RHOV (ras homolog family member V)
- JUP (junction plakoglobin)
- KRT16 (keratin 16)
- SEMA4B (semaphorin 4B)

Gene list: Urothelial bladder atdc tcga correlation, PMC6499660 (Table1)
Study: PMC6499660
